Gene set: BRD-K25906698_-666_MCF7_6.0_h_10.0_um
Species: Homo sapiens
Database: Harmonizome dataset LINCS L1000 CMAP Signatures of Differentially Expressed Genes for Small Molecules
Set type: small molecule perturbation
Association: gene-small molecule associations by differential expression of gene following small molecule perturbation
Measurement: gene expression by L1000 assay

Increased expression (61):
- 1060P11.3
- ADAMTS1 (ADAM metallopeptidase with thrombospondin type 1 motif 1)
- ANXA1 (annexin A1)
- BPI (bactericidal permeability increasing protein)
- CCL5 (C-C motif chemokine ligand 5)
- CD9 (CD9 molecule)
- CEACAM8 (CEA cell adhesion molecule 8)
- CXCL9 (C-X-C motif chemokine ligand 9)
- DEFA4 (defensin alpha 4)
- DNAJB2 (DnaJ heat shock protein family (Hsp40) member B2)
- ELANE (elastase, neutrophil expressed)
- ENO2 (enolase 2)
- EPHX1 (epoxide hydrolase 1)
- ERBB4 (erb-b2 receptor tyrosine kinase 4)
- EREG (epiregulin)
- FHL1 (four and a half LIM domains 1)
- FTH1 (ferritin heavy chain 1)
- FUCA1 (alpha-L-fucosidase 1)
- GNA11 (G protein subunit alpha 11)
- GPX3 (glutathione peroxidase 3)
- GSAP (gamma-secretase activating protein)
- HBE1 (hemoglobin subunit epsilon 1)
- HLA-DQA1 (major histocompatibility complex, class II, DQ alpha 1)
- IFITM3 (interferon induced transmembrane protein 3)
- IGHD (immunoglobulin heavy constant delta)
- IGHM (immunoglobulin heavy constant mu)
- IGL (immunoglobulin lambda locus)
- IPO13 (importin 13)
- JCHAIN (joining chain of multimeric IgA and IgM)
- KANK1 (KN motif and ankyrin repeat domains 1)
- KLF9 (KLF transcription factor 9)
- LAPTM4B (lysosomal protein transmembrane 4 beta)
- LDHB (lactate dehydrogenase B)
- LGALS2 (galectin 2)
- LGALS8 (galectin 8)
- LTF (lactotransferrin)
- MAOA (monoamine oxidase A)
- MAP7 (microtubule associated protein 7)
- MAPK1IP1L (mitogen-activated protein kinase 1 interacting protein 1 like)
- NAV3 (neuron navigator 3)
- NDRG1 (N-myc downstream regulated 1)
- OBSL1 (obscurin like cytoskeletal adaptor 1)
- ODC1 (ornithine decarboxylase 1)
- PDGFC (platelet derived growth factor C)
- PERP (p53 apoptosis effector related to PMP22)
- PRAME (PRAME nuclear receptor transcriptional regulator)
- PRCP (prolylcarboxypeptidase)
- PRUNE1 (prune exopolyphosphatase 1)
- PTPRF (protein tyrosine phosphatase receptor type F)
- RGS2 (regulator of G protein signaling 2)
- RORA (RAR related orphan receptor A)
- S100A12 (S100 calcium binding protein A12)
- S100A8 (S100 calcium binding protein A8)
- S100A9 (S100 calcium binding protein A9)
- SAT1 (spermidine/spermine N1-acetyltransferase 1)
- SERPINE2 (serpin family E member 2)
- SLC11A2 (solute carrier family 11 member 2)
- SOD2 (superoxide dismutase 2)
- SOX9 (SRY-box transcription factor 9)
- SUV39H1 (SUV39H1 histone lysine methyltransferase)
- TUBA4A (tubulin alpha 4a)

Decreased expression (85):
DUSP3, NRCAM, VPS72, MX2, EIF5, ALDH1A2, PXDN, CEP15, RBMS1, TFF3, RCAN1, MATN2, CCND2, GOLGA4, TFDP1, ZW10, PSPH, VDAC1, GPM6B, PHB1, MED1, DLD, EDNRB, MAFF, IFI27,
SOX4, PTBP2, MOXD1, RET, UCP2, EIF4A1, AOPEP, THBS1, C14orf132, LAMB1, SEC22B, FCGBP, SCAND1, PODXL, INHBB, C1orf56, ASS1, DMBT1, IGF1R, CXCL8, HPGD, PLAGL1, SPON2, YWHAE, LPL,
MED13L, ZNF652, TSPAN8, PROM1, FGFBP1, OAS1, RAB11FIP1, CCN2, LAMP5, NFIB, ADGRG2, CALM1, ATF3, MAB21L2, SYT1, CADM1, OXA1L, MXRA5, MUC5B, TYRP1, EIF5A, TMED2, IFIT1, FRZB, C6orf62,
NEBL, CXCL14, TDG, TPBG, AGR2, ARHGEF10, MCL1, ZFAND6, UTP14A, AHNAK2
